# D2HGDH

Organism: Homo sapiens
Source: CM4AI KOLF21J CRISPRi Gene Perturbation Atlas, Harmonizome

Up-regulated genes (201):
A3GALT2, ABCC12, ABCG4, ABHD10, ABTB3, ADAMTS6, AGBL1, AGXT2, AK3, AKAP3, AMIGO1, ANGPTL8, AP1S3, APOBEC3G, AQP4, AQP7, ASDURF, ASIC1, ATOH7, BHMT, BRF1, BSX, C19orf12, C2CD4D, C5orf47,
CACNB2, CAPN2, CARD18, CASQ2, CCDC158, CCDC187, CD9, CDHR5, CES2, CFAP299, CHST14, CIMAP1C, CLCA1, CLEC1A, CLEC4C, CMTM5, CNGB1, COL8A1, COLEC10, COX6A2, COX8C, CPHXL, CPO, CPSF4L, CRYBA1,
CST11, CTAGE15, CTAGE9, CTRC, CXCL13, CXorf65, CYP4A22, DAW1, DHX16, DNASE1L2, DPEP1, DRC5, DRG1, EBF2, EPCIP, EVA1C, EXD2, FAM186A, FAM216B, FAM240A, FAM24B, FAM3D, FAM90A12, FCMR, FCRLB,
FDXACB1, FGFBP1, FMR1NB, FOXD1, GAB2, GFAP, GFOD1, GH2, GOLGA8N, HLA-C, HOOK1, HORMAD1, ICAM4, IFITM10, IGIP, IGSF9, IL33, IL6, ILF3, IMPG2, INHBC, JAML, KCNA7, KCNK4, KLHL1,
KRABD4, KRT222, KRT80, LTK, LY6G6D, LY6K, LY6L, LY86, MAEL, MAJIN, MAMDC4, MESP1, MIOS, MLC1, MUC16, MUSTN1, MYH13, MYH4, NEU4, NFE2L3, NHLH1, NOG, NOS2, NR0B1, NRROS,
NUF2, ODF4, OOSP4B, OR2A5, OR2L2, OR7D4, PAIP1, PATE4, PCDHB6, PDIA2, PDIA3, PEAR1, PITX3, PLA2G1B, PLAAT3, PNLDC1, PNLIPRP2, PRAM1, PRTN3, PTGER1, PTTG1, PTTG2, RBM15B, RFX4, RGPD3,
RHEX, RIN1, RNF112, ROS1, RP1, RPS13, SDR42E1, SHOX, SIGLEC7, SLC22A11, SLC22A13, SLC22A24, SLC22A6, SLC25A16, SLC34A1, SLC35D3, SLC6A17, SLC6A3, SPATA9, SPRR2D, STEEP1, STX11, SVOP, SYCP2L, TFCP2,
TGM2, TLE6, TMEM144, TMEM179, TMEM215, TMIGD2, TNFRSF19, TNIP3, TREML1, TRPM8, TRPV2, UBE2L5, UGT1A9, UPK3B, USH1G, VCX3B, VSX1, VWA3A, WDR93, WFDC8, ZFP57, ZNF207, ZNF467, ZNF492, ZNF569,
ZPBP
